Gene set: 0317956-0000-4331
Species: Homo sapiens
Database: Harmonizome dataset CMAP Signatures of Differentially Expressed Genes for Small Molecules
Set type: small molecule perturbation
Association: gene-small molecule associations by differential expression of gene following small molecule perturbation
Measurement: gene expression by microarray

Increased expression (95):
PAPPA2 ELN GALR3 PIK3R1 IER3IP1 DNAJB12 XRCC6 POU5F1B RAB3GAP2 UBE2B PROX1 SMAD5 CASP2 CLDN9 NT5M H1-4 MRPL20 NDUFB7 TM2D1 TIMELESS RIMS2 GABRB2 PRKAB2 ADAMTS13 GLS
NEURL1 MRPL41 MUC5AC ATP6V0A2 LLPH BAZ2A IL6ST PMS2P3 SRRT CYP3A5 MAPK8 TNKS PDE2A CACYBP TAF13 PDCD2 CA14 CRYBG2 ERAP1 DGCR6L CCNP ESR1 TAS2R1 EIF2S3 GOLGA8A
XIAP ICAM5 RAB2A WSB1 SLC9A2 RAB6B TTLL4 TSC22D2 RAP2A GLRA3 CERS4 FSCN3 SHOX2 ZMYM2 PLK3 DSC2 ASPH INO80D AK5 GMPR CDKN1C CTRL SAYSD1 ITPR2 PRKCE
NOX1 SULT4A1 MAP4 LOC729164 MEG3 MED18 LRCH1 ATXN7L3B FBXO31 NPTXR UCP1 THBD ADCK2 MED25 ITGAX CHAT ICA1 SNTG1 KIF5C RNF122

Decreased expression (99):
AAAS ACADSB ACTC1 ADGRB2 AHDC1 AP1B1 ARHGEF1 ATAT1 AXIN1 BIK C1orf54 CARM1 CD151 CDC42EP1 CDT1 CHAC1 CHRDL1 CLIP2 CLUHP3 CRYBA2 CUZD1 DEAF1 DHX8 DNAJA4 DNAJB2
DNAJC28 FANCE FURIN GPR21 H1-0 H1-10 HDAC7 HROB HSD17B1 HYAL3 ITGB2 KCTD17 KDM5C KLC2 KLK5 KRI1 KRT8P12 LHPP LMO7 LRRC61 MFGE8 MXRA8 MYO1D MYO1F NRGN
NRTN OGDH PACSIN3 PAQR4 PCOLCE PDLIM2 PLD2 PLEKHM2 PLXNB3 PMPCA POLM POTEKP PPP2R3B PRF1 PRSS53 R3HCC1L RAB5B RAD54L2 RHBDD3 RHBDF2 RUSC2 SCAMP4 SERGEF SLC25A22 STARD3
STARD5 SULT1B1 TBXAS1 TGFBI TINAGL1 TLN1 TOP3B TRAF2 TRIM25 TRPM4 TSC22D4 TUBA4B USP20 WBP2 WDR18 XRCC3 ZC3H12A ZFHX3 ZNF215 ZNF358 ZNF41 ZNF747 ZNF862 ZYX
